CPC012 VCAP 6H-BRD-K86472598-10.0
Homo sapiens, Enrichr library LINCS L1000 Chem Pert

Set type: genes differentially expressed after treatment with a drug or compound
Resource: https://clue.io/

Up-regulated or higher (125):
- ADD3 (adducin 3)
- ADH5 (alcohol dehydrogenase 5 (class III), chi polypeptide)
- AKAP8L (A-kinase anchoring protein 8 like)
- AKAP9 (A-kinase anchoring protein 9)
- ALDH18A1 (aldehyde dehydrogenase 18 family member A1)
- ALDH3A2 (aldehyde dehydrogenase 3 family member A2)
- ALDOB (aldolase, fructose-bisphosphate B)
- ANKRD12 (ankyrin repeat domain 12)
- ANKRD36BP2 (ankyrin repeat domain 36B pseudogene 2)
- APOC1 (apolipoprotein C1)
- APOE (apolipoprotein E)
- ARHGAP28 (Rho GTPase activating protein 28)
- ARHGAP33 (Rho GTPase activating protein 33)
- ARHGAP35 (Rho GTPase activating protein 35)
- ARHGEF3 (Rho guanine nucleotide exchange factor 3)
- ARRB2 (arrestin beta 2)
- AURKA (aurora kinase A)
- BEST2 (bestrophin 2)
- BFSP2 (beaded filament structural protein 2)
- BSPRY (B-box and SPRY domain containing)
- C11orf71 (chromosome 11 open reading frame 71)
- C5 (complement C5)
- C6orf62 (chromosome 6 open reading frame 62)
- CALM3 (calmodulin 3)
- CASKIN2 (CASK interacting protein 2)
- CBL (Cbl proto-oncogene)
- CCDC59 (coiled-coil domain containing 59)
- CD81 (CD81 molecule)
- CDHR1 (cadherin related family member 1)
- CEP104 (centrosomal protein 104)
- CEP97 (centrosomal protein 97)
- CLN3 (CLN3 lysosomal/endosomal transmembrane protein, battenin)
- CORO1A (coronin 1A)
- CREBBP (CREB binding lysine acetyltransferase)
- CREBZF (CREB/ATF bZIP transcription factor)
- CRKL (CRK like proto-oncogene, adaptor protein)
- CRTC3 (CREB regulated transcription coactivator 3)
- CRY2 (cryptochrome circadian regulator 2)
- CYLD (CYLD lysine 63 deubiquitinase)
- DBH (dopamine beta-hydroxylase)
- DICER1 (dicer 1, ribonuclease III)
- DLG3 (discs large MAGUK scaffold protein 3)
- DMAC2 (distal membrane arm assembly component 2)
- DPM2 (dolichyl-phosphate mannosyltransferase subunit 2, regulatory)
- DTL (denticleless E3 ubiquitin protein ligase adapter)
- EN1 (engrailed homeobox 1)
- EP300 (EP300 lysine acetyltransferase)
- EPOR (erythropoietin receptor)
- ERLIN1 (ER lipid raft associated 1)
- FAM168B (family with sequence similarity 168 member B)
- FOXC2 (forkhead box C2)
- GLP2R (glucagon like peptide 2 receptor)
- GOSR1 (golgi SNAP receptor complex member 1)
- GPR31 (G protein-coupled receptor 31)
- HDC (histidine decarboxylase)
- HIGD1B (HIG1 hypoxia inducible domain family member 1B)
- HNF4G (hepatocyte nuclear factor 4 gamma)
- HSP90B1 (heat shock protein 90 beta family member 1)
- HSPH1 (heat shock protein family H (Hsp110) member 1)
- ICAM3 (intercellular adhesion molecule 3)
- IGFBP1 (insulin like growth factor binding protein 1)
- IGFBP2 (insulin like growth factor binding protein 2)
- KCNK1 (potassium two pore domain channel subfamily K member 1)
- KLHL21 (kelch like family member 21)
- MELK (maternal embryonic leucine zipper kinase)
- MNAT1 (MNAT1 component of CDK activating kinase)
- NFIB (nuclear factor I B)
- NPEPL1 (aminopeptidase like 1)
- NPM1 (nucleophosmin 1)
- NQO2 (N-ribosyldihydronicotinamide:quinone dehydrogenase 2)
- NREP (neuronal regeneration related protein)
- PDIA6 (protein disulfide isomerase family A member 6)
- PHGDH (phosphoglycerate dehydrogenase)
- PLP1 (proteolipid protein 1)
- PLS3 (plastin 3)
- PLSCR2 (phospholipid scramblase 2)
- PLSCR4 (phospholipid scramblase 4)
- PLVAP (plasmalemma vesicle associated protein)
- PLXDC1 (plexin domain containing 1)
- PLXNB1 (plexin B1)
- PODXL (podocalyxin like)
- POLR2J (RNA polymerase II subunit J)
- POLR3F (RNA polymerase III subunit F)
- POP5 (POP5 ribonuclease P/MRP subunit)
- PRCP (prolylcarboxypeptidase)
- PRX (periaxin)
- PTK2B (protein tyrosine kinase 2 beta)
- PTMA (prothymosin alpha)
- RAB27A (RAB27A, member RAS oncogene family)
- RASA1 (RAS p21 protein activator 1)
- RBM15B (RNA binding motif protein 15B)
- REEP4 (receptor accessory protein 4)
- REG1CP (regenerating family member 1 gamma, pseudogene)
- RFNG (RFNG O-fucosylpeptide 3-beta-N-acetylglucosaminyltransferase)
- RFPL2 (ret finger protein like 2)
- RFX1 (regulatory factor X1)
- RHOV (ras homolog family member V)
- RIMS2 (regulating synaptic membrane exocytosis 2)
- RNASEH2A (ribonuclease H2 subunit A)
- RPA1 (replication protein A1)
- RPL31 (ribosomal protein L31)
- RREB1 (ras responsive element binding protein 1)
- SERPINB13 (serpin family B member 13)
- SERPINB3 (serpin family B member 3)
- SIKE1 (suppressor of IKBKE 1)
- SLC30A10 (solute carrier family 30 member 10)
- SLC35E2A (solute carrier family 35 member E2A (pseudogene))
- SLC38A6 (solute carrier family 38 member 6)
- SOD2 (superoxide dismutase 2)
- SOS2 (SOS Ras/Rho guanine nucleotide exchange factor 2)
- SOX11 (SRY-box transcription factor 11)
- SPINK2 (serine peptidase inhibitor Kazal type 2)
- SPPL2B (signal peptide peptidase like 2B)
- SQLE (squalene epoxidase)
- SRC (SRC proto-oncogene, non-receptor tyrosine kinase)
- SRGN (serglycin)
- SRPK3 (SRSF protein kinase 3)
- SSTR3 (somatostatin receptor 3)
- SULT1E1 (sulfotransferase family 1E member 1)
- TFDP1 (transcription factor Dp-1)
- UBE3B (ubiquitin protein ligase E3B)
- XK (X-linked Kx blood group antigen, Kell and VPS13A binding protein)
- ZNF132 (zinc finger protein 132)
- ZNF586 (zinc finger protein 586)
- ZNF862 (zinc finger protein 862)

Down-regulated or lower (37):
- ABCE1 (ATP binding cassette subfamily E member 1)
- ADA (adenosine deaminase)
- ADRA1A (adrenoceptor alpha 1A)
- AGRN (agrin)
- ALDH6A1 (aldehyde dehydrogenase 6 family member A1)
- APMAP (adipocyte plasma membrane associated protein)
- ARHGAP28 (Rho GTPase activating protein 28)
- ATF7IP2 (activating transcription factor 7 interacting protein 2)
- BCS1L (BCS1 ubiquinol-cytochrome c reductase complex chaperone)
- CAPN6 (calpain 6)
- CASP3 (caspase 3)
- CD63 (CD63 molecule)
- CDC14B (cell division cycle 14B)
- CENPS (centromere protein S)
- COPB2 (coat protein complex I subunit beta 2)
- CPOX (coproporphyrinogen oxidase)
- CROCCP3 (CROCC pseudogene 3)
- DCAF11 (DDB1 and CUL4 associated factor 11)
- DCAF6 (DDB1 and CUL4 associated factor 6)
- FBLN2 (fibulin 2)
- GJB5 (gap junction protein beta 5)
- GMDS (GDP-mannose 4,6-dehydratase)
- GPR135 (G protein-coupled receptor 135)
- HLA-DRA (major histocompatibility complex, class II, DR alpha)
- IDUA (alpha-L-iduronidase)
- IL16 (interleukin 16)
- INF2 (inverted formin 2)
- ING1 (inhibitor of growth family member 1)
- ITCH (itchy E3 ubiquitin protein ligase)
- KARS1 (lysyl-tRNA synthetase 1)
- KCNJ13 (potassium inwardly rectifying channel subfamily J member 13)
- KCNJ14 (potassium inwardly rectifying channel subfamily J member 14)
- MTERF3 (mitochondrial transcription termination factor 3)
- NUP210 (nucleoporin 210)
- PAFAH1B1 (platelet activating factor acetylhydrolase 1b regulatory subunit 1)
- PLEKHH3 (pleckstrin homology, MyTH4 and FERM domain containing H3)
- SMNDC1 (survival motor neuron domain containing 1)
